Organism: Homo sapiens
Source: Enrichr library LINCS L1000 Chem Pert
Set type: genes differentially expressed after treatment with a drug or compound
Resource: https://clue.io/

Up-regulated or higher (31):
ADGRG6, ATF3, BTG2, CADM1, CCNG2, CDKN1A, CHIC2, CPM, DMTF1, DNAJB2, DUSP6, EGR1, EGR2, G0S2, GPM6B, HBP1, HES1, ICAM1, IL1B, IL6, KYNU, MET, PTGS2, PTN, SLC25A14,
SMAD3, STC2, TFPI, TSC22D3, VEGFC, VNN1

Down-regulated or lower (32):
SERPINB3, IGKV1-5, PITX1, AKR1C3, DIRAS3, YTHDF1, HSPA1A, RPL27A, ACTN1, MYH10, IGKV4-1, LAPTM4B, SNAP25, IGLV2-23, ZNF512B, RBP1, JPT1, NR2F6, EIF5A, IGHM, GLIPR1, RRS1, UGT2B17, WT1, DDIT4,
CEACAM1, ACAT2, IGKC, CDC25A, PTPRO, FGFR3, RPS11

Gene set: LJP006 HME1 3H-OSI-027-0.37
